Organism: Homo sapiens
Source: Harmonizome dataset CMAP Signatures of Differentially Expressed Genes for Small Molecules
Set type: small molecule perturbation
Association: gene-small molecule associations by differential expression of gene following small molecule perturbation
Measurement: gene expression by microarray

Increased expression (98):
AP1S1, ARHGEF11, ATG2A, BATF3, BAX, C22orf46P, CADPS2, CBLIF, CCNT1, CEP162, CEP43, CISH, CLIP1, COL7A1, COL9A3, CPPED1, CYP39A1, DDO, DMAC2, DNPEP, DSPP, EFNB1, EML2, EPHA4, ETV5,
EWSR1, FBXW7, FCMR, FGFR1, FKBP8, GPR3, GPR37, GPR4, GUCY1B1, GUSBP3, H2AC14, HABP4, HCFC1R1, HOOK1, HSPA6, HSPG2, IFI6, IFT140, IFT70A, IGF2BP3, IGFBP1, IGFBP5, KCNAB1, KCTD14, KHDRBS2,
KIF1C, LOC202181, LPAR3, LRP1, MAP3K12, MBNL2, MCCC2, MCTP1, MUC2, MYRF, NCAPH2, NFATC1, NFKB2, NGLY1, NUDT11, NUDT6, PAM, PAOX, PCDH12, PCYT2, PIGZ, PLXNB1, PRR4, RAB3GAP2, RAD51B,
RGS12, S1PR1, SCAMP1, SEMA4G, SHISAL1, SLC4A4, SLK, SNAP23, SNW1, SOAT1, SOS2, SPATS2L, TJP3, TLN2, TM2D1, TMEM63A, TMEM70, TNFSF10, TRIM23, TSPAN2, TTLL5, YPEL1, ZNF189

Decreased expression (99):
ABCA3, ADCY6, AMT, ANAPC2, ARHGAP10, ARID4A, ARRB2, BAG4, BBOF1, BIK, BOLA1, C1QTNF1, CACNG1, CD151, CDKN2D, CENPQ, CEP131, CHML, CLDN15, DEF6, DNAJC28, DYNC1I1, ENTPD3, EPPK1, F8,
FAAP100, FANCC, FBP1, FBXW12, FGD1, FKBPL, GABPA, GNAZ, GNB1L, H2BC11, HDAC5, HLA-J, HOXB13, HYAL2, IFNAR1, IL4R, LGALS3BP, LGR4, LIG4, LONRF3, MAGEF1, ME3, MED9, MMS19, MNX1,
MON1B, MOSPD3, MPP3, MYO9A, NAGPA, NINJ1, NPR3, NT5M, PAFAH1B2, PARD6A, PCSK7, PDXDC1, PHGDH, PILRB, PKD1L1-AS1, PLA2G15, PLEKHA6, POLE, POMT2, PPP6R2, PRAME, PRRG2, PTPN9, QTRT1, RASA2,
RBL1, RBM42, RPAP1, SAP30BP, SCMH1, SCRN3, SEC14L2, SLC43A1, SNAPC2, SPAG7, SPEG, TAF12, TAF15, TKFC, TM7SF2, TRMU, USP5, WDR18, WDR76, XRCC1, ZKSCAN4, ZNF16, ZNF276, ZNF665

Gene list: isoniazid-2083
